# BRD-U64289953_-666_HEPG2_6.0_h_10.0_um

Organism: Homo sapiens
Source: Harmonizome dataset LINCS L1000 CMAP Signatures of Differentially Expressed Genes for Small Molecules
Set type: small molecule perturbation
Association: gene-small molecule associations by differential expression of gene following small molecule perturbation
Measurement: gene expression by L1000 assay

Increased expression (56):
ABHD4, ACAT2, ACSL3, ADGRL2, ADO, AKR1B10, AKR1C1, AKR1C2, ANKRD10, BEX1, CHAC1, CHGB, CITED2, CLC, CLCA2, COL11A1, COMP, CST1, CYP51A1, DHCR24, DHCR7, ETV5, FABP4, FADS1, FDFT1,
FDPS, G6PD, HMGCR, HMGCS1, HMOX1, IDI1, IFNGR1, KIFBP, KRCC1, LDLR, LSS, MAFB, MSMO1, NEAT1, NQO1, NSDHL, RDH11, RET, RNF167, RPS5, SC5D, SCD, SGK1, SLC3A2, SLC7A11,
SPRR3, SQLE, TCN1, TMEM97, TXNDC9, TXNRD1

Decreased expression (43):
- 1060P11.3
- ACTN1 (actinin alpha 1)
- AMIGO2 (adhesion molecule with Ig like domain 2)
- AQP3 (aquaporin 3 (Gill blood group))
- ARHGDIB (Rho GDP dissociation inhibitor beta)
- BZW2 (basic leucine zipper and W2 domains 2)
- CA12 (carbonic anhydrase 12)
- CDKN2C (cyclin dependent kinase inhibitor 2C)
- CFI (complement factor I)
- CLNS1A (chloride nucleotide-sensitive channel 1A)
- CNPY3 (canopy FGF signaling regulator 3)
- COL6A2 (collagen type VI alpha 2 chain)
- DCK (deoxycytidine kinase)
- DUSP2 (dual specificity phosphatase 2)
- DUSP22 (dual specificity phosphatase 22)
- FCGBP (Fc gamma binding protein)
- FOLR1 (folate receptor alpha)
- FOXG1 (forkhead box G1)
- FXYD5 (FXYD domain containing ion transport regulator 5)
- GNAS (GNAS complex locus)
- GPM6A (glycoprotein M6A)
- GPR171 (G protein-coupled receptor 171)
- HOMER2 (homer scaffold protein 2)
- HSPB1 (heat shock protein family B (small) member 1)
- IFI44 (interferon induced protein 44)
- IFITM1 (interferon induced transmembrane protein 1)
- IFITM2 (interferon induced transmembrane protein 2)
- IFITM3 (interferon induced transmembrane protein 3)
- KLF6 (KLF transcription factor 6)
- PAX6 (paired box 6)
- PECR (peroxisomal trans-2-enoyl-CoA reductase)
- PPT1 (palmitoyl-protein thioesterase 1)
- PRAME (PRAME nuclear receptor transcriptional regulator)
- SELENBP1 (selenium binding protein 1)
- SELENOP (selenoprotein P)
- SERPINA1 (serpin family A member 1)
- SLC39A8 (solute carrier family 39 member 8)
- TF (transferrin)
- TFPI2 (tissue factor pathway inhibitor 2)
- TGFBI (transforming growth factor beta induced)
- TLCD3A (TLC domain containing 3A)
- TPPP3 (tubulin polymerization promoting protein family member 3)
- TSC22D1 (TSC22 domain family member 1)
